Set: PAX6
Species: Homo sapiens
Database: Harmonizome dataset CM4AI KOLF21J CRISPRi Gene Perturbation Atlas
Description: paired box 6. This gene encodes paired box gene 6, one of many human homologs of the Drosophila melanogaster gene prd. In addition to the hallmark feature of this gene family, a conserved paired box domain, the encoded protein also contains a homeo box domain. Both domains are known to bind DNA and function as regulators of gene transcription. This gene is expressed in the developing nervous system, and in developing eyes. Mutations in this gene are known to cause ocular disorders such as aniridia and Peter's anomaly. Alternatively spliced transcript variants encoding multiple isoforms have been observed for this gene. [provided by RefSeq, May 2012] (NCBI Entrez Gene Database, 5080)
Set type: gene perturbation
Association: gene-gene perturbation associations by differential expression of gene A following perturbation of gene B
Measurement: gene expression by RNA-seq

Increased expression (293):
ZNF404, SEC14L3, ALDH1A1, ARID5A, SIRPB2, ADGRE3, GREM1, NUTM2F, ATP2B3, TNN, SPAM1, KRTAP13-4, RASD1, OLFML1, ACTC1, POPDC2, KLHL41, ZNF804B, AMN, H3C3, TSPAN19, USH1G, CUBN, ATP5MGL, DERL1,
DAND5, DRP2, LOC124902436, GPRASP3, SIX6, RTP1, CABCOCO1, CYP2E1, SRMS, ERAS, KLRK1, CD200, FPR2, KLHL34, SIX1, LRIT2, TMEM212, MYBPHL, PARP3, CHRND, FAM180A, SDR9C7, CFHR4, MAGEA2, BIRC6,
ASMT, NAA16, CXCL2, SAV1, CRYGA, SLC2A7, RPL3L, CPSF6, SOWAHB, WNT8B, HCRTR2, BATF, CD160, EPPIN, PKD1L1, SLC23A3, OR10A2, SGPP2, CDKN2B, UCP3, KCNJ4, PLCH2, LILRB3, MISP, HHEX,
LOC124906892, PTH1R, OTOF, RAG2, ST6GALNAC2, CCER1, SPI1, CEACAM8, MYZAP, IFIT1B, SMPX, ADRB1, SLC25A2, HAO2, SPATS1, ASDURF, SPATA31G1, SPMIP10, SPMIP9, ZC3H11C, TEX53, ADAMTSL4-AS2, TMEM225B, SPDYE9, DUSP29,
JAML, TCIM, FAM240B, OR1C1, TREX2, DYNLRB2, TLR8, TLR1, NHLRC1, F8A2, IL5, LRIT3, TBXT, MSX1, ULBP1, CD79A, RHOXF2, ATP13A4, SLAMF6, RUNX3, LYLDT1, SLC22A8, ZG16B, PCDHGC4, FOXD4L5,
ASZ1, GDF6, SAA1, TACR2, SBSN, PRR4, CREB3L3, KLRF2, OR2A5, LAMP3, PALMD, RSAD2, ZNF703, PRDM4, CDC20B, CST7, HCRT, GSTT2B, BTNL8, CRYBB2, SCML4, GAL3ST2, GP1BB, OR9Q1, APOL6,
NPAS4, MT1A, PXT1, FITM1, SLC7A4, POU3F3, ALOX5AP, TBC1D26, ABHD1, HSPB1, KLF4, PRKD3, SLC7A9, ISL2, ITGA11, TH, ANKRD55, TP63, INSM1, WNT10B, WNT2, GOLGA8J, CFP, CFH, VWA7,
IL40, PCDHGA2, GML, SLC32A1, TDRD10, PLET1, HAVCR1, SLC6A13, CDH10, MAMLD1, TMSB4X, EMP1, DRD4, NLRP14, CD86, PADI1, SLC10A6, PCDHGA12, GPAT2, PRSS22, HES2, TMEM184B, PLA2G1B, OR51I2, G6PC2,
CHTF8, RDH16, CLEC14A, IL17B, ATP1A4, NTNG2, SULT6B1, STOML3, RTN4RL1, ATOH7, PSMA8, GRIN2C, TMPRSS13, POU5F1B, TRPC5OS, TGM5, SDSL, FGF7, LGALS4, RNASE7, TRDN, RPL18, CNTN2, STK31, CFAP53,
AKAP19, SMIM15, SENP8, UMAD1, TUBA3D, CTNNA1, TRMT61B, BLOC1S1, CYGB, LOC124904542, GTF2H4, CDK15, LXN, GPR143, PDE12, CLIP3, TLCD3B, RPS18, ZCCHC2, ATF6, ZFP1, SLC5A12, INTS15, TIAM2, CEP43,
NCOA4, ZNF672, ZNF787, H4C9, PTMS, TTC14, GPX3, CDR2L, SEMA3C, SYNGR2, FTL, ZNF611, TCP11L2, RPS24, VWCE, DACT1, SMUG1, MGST3, ZNF774, SNRNP200, JUNB, PML, BFAR, KLF10, UBE2D3,
IL20RB, PRMT7, RNPEP, PKNOX1, PIGT, FEM1C, SNCA, HAPLN3, SEC14L5, SPP1, ATP6V1F, GPD1L, TTC7A, DMGDH, DDX3X, SOX2, FTSJ3, PFAS

Decreased expression (145):
SGMS2, GAD1, LDLRAD2, SEMA3E, AP5S1, PDE6G, SEMA4F, SLC16A11, CRIP1, CRYL1, COL8A2, SH3RF3, SPAG17, USP7, GPR156, GFOD2, HAPLN1, POC5, EIF5, FRYL, ASB2, TINAGL1, PLEKHA5, CHST11, SLC37A2,
KCNMB1, C11orf86, FAM110D, PLK5, ANO3, NT5E, F7, THRSP, GABRA1, LRG1, CCN3, BTBD9, C9orf43, GTF2B, PARVG, MYH15, COL23A1, RPS21-DT, SRL, IFT70A, DUSP10, PDE7B, ARHGAP36, FAM3D, C17orf113,
AOC3, LRRC3, LPAR5, ADGRD1, CALR3, CER1, LANCL3, CREG2, IDI2, PHYHIP, EPX, MUC19, ALDH8A1, PAFAH1B3, ANKUB1, TENT4A, TARDBP, SH2D5, ARL11, PLPPR5, FHIT, SHISA4, BRSK1, SEC14L1, TMEM240,
DHCR24, PTPRB, USP14, SPTBN2, ANKRD35, CLPTM1, SPEF2, TAMALIN, ZNF224, SFXN1, TMEM231, ETHE1, SS18, DAXX, CENPU, RIPOR1, RBM46, SLC26A3, BMP7, RGPD8, CASR, EXOG, SLC44A2, MTRR, NR3C1,
PCDH15, CASP7, TMEM61, SDHAF1, DEF8, ATXN10, EDIL3, PCGF6, BRD3OS, RALB, ZRANB3, XKR8, SYT17, PRPF18, TNFRSF1B, TAS2R4, SMPDL3A, CERCAM, IRS2, BIVM, AGO1, MCUR1, FAM86B1, SLCO1B1, SH3GLB2,
GLT8D2, RNF175, CHST1, RAB11FIP3, RNF130, GRID2, PRSS3, PLXNA2, ARHGAP32, NES, URB2, ATAT1, TRUB2, TMEM14C, CXCL12, KCNQ5, TRNAU1AP, BAIAP2L2, HMCES, OR3A2
